Perturbed factor: CCL5 (DataSet_03_033)
Species: Homo sapiens
Database: KnockTF
Method: differential expression after knockdown or knockout of a transcription factor or cofactor; direction is not given

Most changed genes, in the source's order (500):
AGR3, IFI44L, CMPK2, SAMD9, IFI44, FGF13, PSMB8, TRIM16, IFI27, XAF1, IFIT1, MBOAT1, ZNF296, ZNF703, IFIT3, BST2, MAT2A, PSAT1, DHRS3, SCUBE2, RLN2, HMCN1, DDX60, NMI, CCL5,
COXFA4L3, GRINA, EGR2, KRT81, ENO2, STT3A, GNE, PARP12, UBE2L6, FAM110A, GBP3, C1orf226, SHFL, WBP2, TCF7L1, IFITM1, CRLF1, TMEM45A, UGT2B15, PDIK1L, OAS1, ITM2A, HNRNPUL1, PHGDH, SPATA7,
SNRNP40, PSMB9, YPEL3, MME, ATG9A, CNOT3, HERC5, EFCAB7, CRISP3, ZNF628, STRN4, VTCN1, APOD, ARHGDIA, RAVER1, ZNF580, RPN1, TMEM190, UGDH, MALAT1, SYBU, MOCS3, SLC5A11, MUC1, PARP9,
POLR3E, RAB31, RGP1, CALCR, TRANK1, PGCKA1, CDR2L, CD8A, ELOVL2, EVL, HAND2, SERTAD3, ITLN1, CNGA3, KDM1B, NR2F2, KLK6, GPR87, IL15RA, TBX4, RHOBTB1, SYT1, HHEX, GYS1, ASCL1,
PIAS3, SRSF6, MACC1, IFI6, LAMP3, CCDC92, TPTE, ZFP37, ADD3, COL3A1, OPTN, SP110, RAD9A, H2BC21, PSPH, TMCO1, STRADB, RHOBTB3, CAV1, DEFB1, BAK1, PREX1, SOX3, AGR2, PLA2G2F,
SERPINE1, USP18, MMP9, MAP4K2, CARM1, TMEM40, FN3K, LGALS3BP, CRYAA, CACNA2D2, VPREB3, OR10H2, KCTD21, CDCA7L, H4C8, CDH18, PGR, CA2, ZNFX1, NTN4, BCAS1, DNM1, CPAMD8, TNNT1, OR7A17,
SCN1B, ASGR2, IRF7, RALGDS, NFKBIZ, ULK1, MISO1, CEACAM6, KCTD13, CNTNAP1, SKA1, OGFRL1, NECAP1, SUPT6H, HMGA1, HOXB7, SLC22A9, C2CD4C, IGSF10, INPP5E, TIMP3, ANKRD22, PDZK1, COBL, H2BC4,
CBX4, SEMG1, CCNI, CCDC86, LOC389765, SESTD1, SOX9, CYP2F1, RIPPLY2, LINC01551, UMODL1-AS1, DBIL5P, GOLGA6A, LENG8, GFPT2, PRDX5, SPINK13, DDX11, GNPDA2, NUP43, CNOT12, STARD5, PRKD2, LAMC1, LOC100240734,
KIAA0408, GDI1, KLF4, LGALS1, GPT2, MAP3K12, NLRC5, IFIT5, KHDC1L, ASNS, FDXACB1, DDX43, ARRDC3, TMEM170B, GAB2, GAL, CACNG4, C6orf136, ARHGAP36, EIF2S3, TRAPPC6B, OR6W1P, AKT1S1, ISG15, MYO18B,
REG3G, MAPKAPK2, RNF43, RFNG, LGALS13, MAP3K14, DTX3L, TSPAN1, OAS2, LIF, LIMA1, SERPINA3, LDOC1, L1CAM, VAV3, GCHFR, SASH1, PELP1, HOOK1, ELAPOR1, MAFF, CTSH, SHISA9, ACTA1, PARP3,
SHISA2, RRAS, TPRXL, C6orf141, AQP3, H1-10, FLRT1, SERPINB12, TEKT2, SYTL4, ADA, TMEM214, TBC1D10B, HACE1, DEFA4, TM4SF1, IDUA, GIMAP2, ATP8B2, PRICKLE3, BAX, CCR3, COL19A1, GJA1, EDA2R,
MRPL11, ADAD2, LMX1A, MIP, STPG3, SIGLEC5, PLPP4, NAALADL2, ZNF689, FAM174B, MYLIP, PNPLA4, MAZ, PADI3, XTBD1, VPS37D, SLC20A2, CCDC121, PMM2, MNS1, MMP10, IGSF9, COL18A1, CCDC70, UBE2E2,
USP35, VSTM2L, TLR9, LSR, HAAO, CDCA2, DNASE1L3, KCNK6, KLRA1P, PCDHB2, LYSMD1, CKB, MMP26, PLEK2, PM20D1, PPTC7, SNAPC1, HAS1, MIR34A, FMO1, C8orf48, SOX21, RIGI, SYTL1, GSTA4,
BMP5, TRAPPC1, CTF1, CHI3L2, FHIT, ZSCAN1, SLFN11, SPAG1, SPATA2, YWHAH-AS1, DPY19L2P2, FAM30A, C12orf56, G3BP2, SAC3D1, DAD1, ZNF45, SH3BGRL, PPP1R3D, MAGEC3, RASGRP1, PCDH19, YEATS4, DUSP10, PIK3R1,
CD207, FBRS, ZBTB2, CSF1R, PKIA, C3orf22, TNFSF10, TRAPPC5, ZNF469, MTA2, ATF4, HECTD3, DUSP18, MEST, A2M, KIF3C, TRAPPC6A, CCDC3, OR1A1, SHISA5, CISD1, RBM24, ID2, GZMK, LRRC3,
TFAP2A, DBNDD1, NPDC1, SFRP5, ABCA5, SERPINA10, TGIF2LY, CXorf38, PSENEN, JUP, SERPIND1, CDKAL1, HERC6, SLC16A2, MIR1-1HG, WHRN, CWF19L1, ERI1, IGFBP2, ZNF154, CRIM1, KANK4, RPRD2, OGDH, MX1,
TCP10L3, LIPC, CHD3, JMY, FHL1, DAB1, C6orf52, KIF14, ALDH3B2, PCDHGA9, KIR3DL1, RFWD3, FSCB, VSIG10L, MED12, CCDC34, JMJD8, TIMM44, HSF2BP, LIAS, TMEM38B, RAB27B, KRTAP9-4, RAB5C, CTRL,
PRAMEF10, TRIM28, ZSWIM3, FLJ12825, UTP20, ZBTB45, MED15, QRICH2, ABL1, PIM3, SERPINI2, KRTDAP, MAP2, THAP9, ARL14, TNS3, PCDHB12, ZNF541, TACC3, TSPAN4, PKIB, RAD23A, SERPINF1, NDRG4, SPEN,
SLC16A7, CHRAC1, AURKB, PDPR, CCDC137, PLCB4, PLXNA3, SERHL2, CNNM3, TM4SF20, PMS2P2, SLC37A2, LRTM2, EPHA6, OAS3, DHDDS, FBXL16, STAT1, CTNND2, GDAP1, TMEM160, ZCCHC13, KAT2B, ZIC2, POU5F1P4,
RNF25, REM2, MARK2, MYOM2, ANKRD12, LSM2, PCDH8, CTXN1, MYD88, ABCC3, BNIPL, PLEC, FAM178B, PDILT, GEM, FAM3D, RNF208, FILIP1L, ADAMTS16, CERK, STMN3, B4GALNT2, IGFBP4, AKR1B10, IFITM2
